Organism: Mus musculus
Source: Enrichr library RNAseq Automatic GEO Signatures Mouse
Set type: genes differentially expressed between conditions of a GEO RNA-seq study

Up-regulated or higher (250):
Acod1, Acp2, Acsl1, Adam17, Adora2a, Adora2b, Agpat4, Agrn, Agtrap, Ampd3, Ankrd33b, Aoah, Arhgap31, Arhgef3, Arid5b, Arl5c, Atp10a, Birc3, C3, Ca13, Casp4, Ccdc50, Ccdc86, Ccl2, Ccl22,
Ccl3, Ccl4, Ccl5, Ccl9, Ccrl2, Cd274, Cd40, Cd83, Cdc42ep2, Cebpb, Cers6, Cflar, Clec4a1, Clec4e, Cmpk2, Coxfa4l3, Csf1, Cxcl10, Cxcl16, Cxcl2, Cybb, Daam1, Daxx, Dhx58, Ednrb,
Eeig2, Egr2, Ehd1, Esd, Etnk1, Fas, Flnb, Flrt3, Foxp4, Fpr1, Gas7, Gbgt1, Gbp2, Gbp3, Gbp5, Gbp6, Gbp7, Gbp9, Gch1, Rgs16, Gdpd1, Glrx, Gm12250, Gm16867, GM42641,
Gm6206, Gpd2, Gpr18, Gpr84, Gsap, Gvin-ps2, Gvin1, Gvin4, H2-Q4, H2-Q6, H2-Q7, H2-T22, Hcls1, Helz2, Herc6, Hivep3, Cpd, Icam1, Icosl, Ier3, Ifi203, Ifi205, Ifi209, Ifi211, Ifi35,
Ifi47, Ifih1, Ifit1, Ifngr2, Ift57, Igsf6, Igtp, Ikbke, Il10ra, Il15, Irak2, Irf1, Irgm1, Irgm2, Isg15, Itga4, Itga5, Itgal, Jag1, Jak2, Junb, Lacc1, Lcp2, Lilrb4a, Lmo4,
Malt1, Mapkapk2, Marcksl1, Met, Mitd1, Mitf, Mndal, Mocs1, Mtdh, Myd88, N4bp1, Naa25, Nadk, Ncf4, Nfkb1, Nfkb2, Nfkbia, Nfkbib, Nfkbid, Nfkbie, Nfkbiz, Nlrp3, Nod2, Nt5c3, Orai2,
Parp12, Parp14, Parp9, Pde4b, Pdpn, Pik3r6, Pim1, Plaur, Plek, Pnp, Pou2f2, Prdm1, Prkcd, Procr, Psmd10, Psme2, Pstpip2, Ptges, Ptgs2, Ptprj, Rab11fip1, Rab20, Ralgds, Rapgef2, Rbpj,
Relb, Rffl, Rhbdf2, Rigi, Rilpl2, Rassf4, Riok3, Ripk2, Rnf114, Rnf19b, RP24-560O24.2, Samd9l, Sdc4, Setdb2, Sgms1, Sh3bp4, Skil, Slamf8, Slc11a2, Slc15a3, Slc2a6, Slc31a2, Slc39a4, Slc49a4, Slfn2,
Slfn8, Smpdl3b, Snx10, Socs3, Sod2, Sowahc, Sp140, Spata13, Sqstm1, St18, St3gal1, Stap1, Stk40, Susd2, Syk, Tank, Tap2, Tapbpl, Tfec, Tgtp2, Tifa, Tlr1, Tlr2, Tma16, Tmem176a,
Tmem176b, Tnf, Tnfaip2, Tnfaip3, Tnfrsf1b, Tnfrsf8, Tnip1, Tnip3, Tpbg, Tpst1, Traf1, Trafd1, Trex1, Trim30d, Txnrd1, Ube2f, Usb1, Usp18, Usp25, Vasp, Xylt2, Zbp1, Zc3h12a, Zc3h12c, Zfp263

Down-regulated or lower (250):
1700025G04Rik 9930012K11Rik Abcg3 AC149090.1 Acap3 Adamts10 Adcy9 Add3 Adi1 Ang Ank Ankmy2 Ankrd10 Anks6 Ap1s2 Ap4m1 Aph1c Arhgap19 Arhgap45 Arl4c Arrdc3 Atad2 Atad5 Atg9b B3galnt1
B4galt7 Bbs12 BC030867 Bcl2 Bcl7a Bend4 Bmyc Brca1 C5ar2 Cars2 Casp9 Cbx2 Cbx3 Cbx5 Cbx6 Ccne2 Ccsap Cd163 Cd28 Cdc42ep3 Cdc6 Cdc7 Cdca7l Cdk20 Cebpa
Cep68 Chaf1a Chaf1b Chek1 Clspn Cmtm4 Cnnm3 Comt Cracr2b Ctc1 Ctdsp2 Ctnnbip1 Cuedc1 Dab2 Dab2ip Daglb Dennd2c Depdc7 Deptor Dhrs3 Dmwd Dna2 Dscc1 Dtl E2f1
E2f8 Eef2k Eid1 Elmo2 Enc1 Epas1 Epb41l1 Eps8 Etaa1 Etv1 Etv5 Exo1 Fam217b Fancm Fgf11 Fignl1 Fli1 Fosb Gab3 Gcfc2 Gcnt1 Gm17052 GM42688 Gmnn Gna12
Gnpda1 Gpr155 Hells Hpgd Ints6l Ints7 Kctd2 Kifc3 Klhl21 Klhl24 Klhl3 Klhl42 Kmt5c Lmln Lpar6 Lpin1 Maco1 Map3k12 Mbd4 Lpcat4 Mcm2 Mcm3 Mcm4 Mcm5 Mcm7
Mef2a Mex3b Mfsd11 Mical1 Mical2 Msh2 Msh6 Mtmr10 Mxd4 Mybl2 Nanos1 Nasp Nek6 Nemp2 Nfatc2 Npat Nsd2 Nsl1 Osbpl11 Pald1 Pank1 Paqr4 Pask Patz1 Paxip1
Pgap6 Pidd1 Pip4k2a Pms2 Pofut4 Pold1 Pole Pole2 Ppcdc Prkacb Prkag2 Rab31 Rab3il1 Rap2a Rasa1 Rasgrp3 Rassf2 Rcbtb2 Recql4 Reps2 Rfc2 Rfx7 Rgs10 Rmi1 Rnf150
Rnf227 Rpa1 Rtkn2 Rtn4rl1 Samd1 Sbk1 Scamp5 Scd2 Sema6b Sesn1 Sgpp1 Sgsh Sh3pxd2a Sipa1l2 Slc16a6 Slc26a11 Slc2a8 Slc39a10 Slc46a3 Slc66a1 Smagp Smarca2 Smc3 Smim10l2a Smyd4
Spice1 Sptssa St6gal1 Tbc1d4 Tbl1xr1 Tcf19 Tctn3 Tedc2 Tfap4 Tfdp2 Tgfbrap1 Thbd Thsd1 Ticrr Tipin Tm6sf1 Tmem144 Tmem154 Tmem65 Topbp1 Trim47 Trim65 Tsc22d3 Ttll4 Ubr7
Uhrf1 Ulk2 Usp1 Usp28 Vsir Wdhd1 Wdr6 Wdr62 Wdr76 Wee1 Wwp1 Xndc1 Xrcc6 Zbtb1 Zbtb14 Zbtb16 Zdhhc8 Zfp367 Zfp395 Zfp398 Zfp41 Zfp704 Zfp740 Zfyve21 Zmynd19

Set: Nadph Oxidase Lc3-Associated Phagocytosis GSE141931 2
Study: GSE141931
